Organism: Homo sapiens
Source: Enrichr library LINCS L1000 Chem Pert
Set type: genes differentially expressed after treatment with a drug or compound
Resource: https://clue.io/

Up-regulated or higher (15):
- AP1S1 (adaptor related protein complex 1 subunit sigma 1)
- ATP6V0E1 (ATPase H+ transporting V0 subunit e1)
- BBX (BBX high mobility group box domain containing)
- CALCRL (calcitonin receptor like receptor)
- CDC14B (cell division cycle 14B)
- ENPP1 (ectonucleotide pyrophosphatase/phosphodiesterase 1)
- FZD9 (frizzled class receptor 9)
- GOLGA1 (golgin A1)
- IDS (iduronate 2-sulfatase)
- ITGB4 (integrin subunit beta 4)
- ITSN1 (intersectin 1)
- KIF5C (kinesin family member 5C)
- LDHC (lactate dehydrogenase C)
- NUBP2 (NUBP iron-sulfur cluster assembly factor 2, cytosolic)
- PIN1P1 (peptidylprolyl cis/trans isomerase, NIMA-interacting 1 pseudogene 1)

Down-regulated or lower (7):
FHL2 TUBB6 ASGR1 CRHR1 CDK1 ZNF821 DUSP4

Set: CPC012 A375 6H-BRD-K86269644-10.0
